# Radotinib_SW 1271

Organism: Homo sapiens
Source: Harmonizome dataset Tahoe Therapeutics Tahoe 100M Perturbation Atlas
Set type: drug perturbation
Association: gene-drug perturbation associations by differential expression of gene following drug perturbation
Measurement: gene expression by RNA-seq

Radotinib perturbation in SW 1271 cell line (Tahoe Therapeutics)

Increased expression (100):
- BIRC3 (baculoviral IAP repeat containing 3)
- EGR1 (early growth response 1)
- HIVEP2 (HIVEP zinc finger 2)
- PLOD2 (procollagen-lysine,2-oxoglutarate 5-dioxygenase 2)
- ZNF638 (zinc finger protein 638)
- FNDC3B (fibronectin type III domain containing 3B)
- IFIT2 (interferon induced protein with tetratricopeptide repeats 2)
- MSN (moesin)
- AKAP12 (A-kinase anchoring protein 12)
- PHLDB2 (pleckstrin homology like domain family B member 2)
- ITGA2 (integrin subunit alpha 2)
- MAP4K4 (mitogen-activated protein kinase kinase kinase kinase 4)
- ANO6 (anoctamin 6)
- DOCK5 (dedicator of cytokinesis 5)
- GPC5 (glypican 5)
- AGAP1 (ArfGAP with GTPase domain, ankyrin repeat and PH domain 1)
- ANXA1 (annexin A1)
- HDAC9 (histone deacetylase 9)
- PPP1R15A (protein phosphatase 1 regulatory subunit 15A)
- TNFAIP3 (TNF alpha induced protein 3)
- PBX3 (PBX homeobox 3)
- ZBTB10 (zinc finger and BTB domain containing 10)
- SET (SET nuclear proto-oncogene)
- CUL3 (cullin 3)
- ASAP2 (ArfGAP with SH3 domain, ankyrin repeat and PH domain 2)
- PALM2AKAP2 (PALM2 and AKAP2 fusion)
- SATB2 (SATB homeobox 2)
- WWOX (WW domain containing oxidoreductase)
- KDM4C (lysine demethylase 4C)
- PSMD1 (proteasome 26S subunit, non-ATPase 1)
- PANX1 (pannexin 1)
- SDHA (succinate dehydrogenase complex flavoprotein subunit A)
- TAF1 (TATA-box binding protein associated factor 1)
- FBXL4 (F-box and leucine rich repeat protein 4)
- EPB41L2 (erythrocyte membrane protein band 4.1 like 2)
- MAP3K5 (mitogen-activated protein kinase kinase kinase 5)
- EHBP1L1 (EH domain binding protein 1 like 1)
- RUNX1 (RUNX family transcription factor 1)
- ABL2 (ABL proto-oncogene 2, non-receptor tyrosine kinase)
- NFKB1 (nuclear factor kappa B subunit 1)
- REV3L (REV3 like, DNA directed polymerase zeta catalytic subunit)
- LAMA5 (laminin subunit alpha 5)
- RIGI (RNA sensor RIG-I)
- DNAJC5 (DnaJ heat shock protein family (Hsp40) member C5)
- TBC1D15 (TBC1 domain family member 15)
- COMMD1 (copper metabolism domain containing 1)
- CRYBG3 (crystallin beta-gamma domain containing 3)
- ATG5 (autophagy related 5)
- CLASP1 (cytoplasmic linker associated protein 1)
- RCOR1 (REST corepressor 1)
- PPP1R12A (protein phosphatase 1 regulatory subunit 12A)
- ANGPTL4 (angiopoietin like 4)
- SIRT1 (sirtuin 1)
- VEGFA (vascular endothelial growth factor A)
- FOS (Fos proto-oncogene, AP-1 transcription factor subunit)
- NAV3 (neuron navigator 3)
- FTH1 (ferritin heavy chain 1)
- NEK7 (NIMA related kinase 7)
- ATAD2 (ATPase family AAA domain containing 2)
- HSPA8 (heat shock protein family A (Hsp70) member 8)
- NKD1 (NKD inhibitor of Wnt signaling pathway 1)
- BMAL2 (basic helix-loop-helix ARNT like 2)
- EIF4G1 (eukaryotic translation initiation factor 4 gamma 1)
- SENP6 (SUMO specific peptidase 6)
- ZC3HAV1 (zinc finger CCCH-type containing, antiviral 1)
- STK38L (serine/threonine kinase 38 like)
- SMURF2 (SMAD specific E3 ubiquitin protein ligase 2)
- ABCA5 (ATP binding cassette subfamily A member 5)
- DYNC1I2 (dynein cytoplasmic 1 intermediate chain 2)
- ANKRD36 (ankyrin repeat domain 36)
- PPP4R4 (protein phosphatase 4 regulatory subunit 4)
- DIP2B (DIP2 acetate--CoA ligase B (putative))
- CLEC16A (C-type lectin domain containing 16A)
- PMAIP1 (phorbol-12-myristate-13-acetate-induced protein 1)
- DENND1A (DENN domain containing 1A)
- ARL15 (ARF like GTPase 15)
- PSMD11 (proteasome 26S subunit, non-ATPase 11)
- EXT1 (exostosin glycosyltransferase 1)
- ASAP1 (ArfGAP with SH3 domain, ankyrin repeat and PH domain 1)
- EFL1 (elongation factor like GTPase 1)
- LOXL2 (lysyl oxidase like 2)
- MRTFA (myocardin related transcription factor A)
- ZDHHC17 (zDHHC palmitoyltransferase 17)
- EP300 (EP300 lysine acetyltransferase)
- NDUFAF2 (NADH:ubiquinone oxidoreductase complex assembly factor 2)
- PRELID2 (PRELI domain containing 2)
- IQCB1 (IQ motif containing B1)
- FERMT2 (FERM domain containing kindlin 2)
- WDPCP (WD repeat containing planar cell polarity effector)
- HUWE1 (HECT, UBA and WWE domain containing E3 ubiquitin protein ligase 1)
- PHC3 (polyhomeotic homolog 3)
- GIGYF2 (GRB10 interacting GYF protein 2)
- PPIL4 (peptidylprolyl isomerase like 4)
- PSEN1 (presenilin 1)
- DIAPH1 (diaphanous related formin 1)
- CHD7 (chromodomain helicase DNA binding protein 7)
- PARP8 (poly(ADP-ribose) polymerase family member 8)
- QTMAN (queuosine-tRNA mannosyltransferase)
- ARHGEF11 (Rho guanine nucleotide exchange factor 11)
- PDLIM5 (PDZ and LIM domain 5)

Decreased expression (100):
- GAPDH (glyceraldehyde-3-phosphate dehydrogenase)
- VIM (vimentin)
- PTMA (prothymosin alpha)
- TMSB10 (thymosin beta 10)
- HSPA5 (heat shock protein family A (Hsp70) member 5)
- AHNAK (AHNAK nucleoprotein)
- HSP90B1 (heat shock protein 90 beta family member 1)
- IGFBP3 (insulin like growth factor binding protein 3)
- LDHA (lactate dehydrogenase A)
- TPT1 (tumor protein, translationally-controlled 1)
- RPLP1 (ribosomal protein lateral stalk subunit P1)
- EIF1 (eukaryotic translation initiation factor 1)
- RPS8 (ribosomal protein S8)
- ANXA2 (annexin A2)
- TPM4 (tropomyosin 4)
- PABPC1 (poly(A) binding protein cytoplasmic 1)
- BIRC6 (baculoviral IAP repeat containing 6)
- ERC2 (ELKS/RAB6-interacting/CAST family member 2)
- SEMA4B (semaphorin 4B)
- CANX (calnexin)
- ARPC2 (actin related protein 2/3 complex subunit 2)
- TAF1D (TATA-box binding protein associated factor, RNA polymerase I subunit D)
- SLC38A2 (solute carrier family 38 member 2)
- NF1 (neurofibromin 1)
- ERO1A (endoplasmic reticulum oxidoreductase 1 alpha)
- RPL35A (ribosomal protein L35a)
- ACTG1 (actin gamma 1)
- AKAP13 (A-kinase anchoring protein 13)
- MAP3K2 (mitogen-activated protein kinase kinase kinase 2)
- ANKRD28 (ankyrin repeat domain 28)
- HILPDA (hypoxia inducible lipid droplet associated)
- CTNNA1 (catenin alpha 1)
- GPC6 (glypican 6)
- RPS6 (ribosomal protein S6)
- PNRC1 (proline rich nuclear receptor coactivator 1)
- ZBTB38 (zinc finger and BTB domain containing 38)
- BASP1 (brain abundant membrane attached signal protein 1)
- WAC (WW domain containing adaptor with coiled-coil)
- AFF4 (ALF transcription elongation factor 4)
- NKTR (natural killer cell triggering receptor)
- S100A10 (S100 calcium binding protein A10)
- PICALM (phosphatidylinositol binding clathrin assembly protein)
- TM4SF1 (transmembrane 4 L six family member 1)
- RPL32 (ribosomal protein L32)
- TAOK1 (TAO kinase 1)
- SMC4 (structural maintenance of chromosomes 4)
- POLR2A (RNA polymerase II subunit A)
- RBM39 (RNA binding motif protein 39)
- RRBP1 (ribosome binding protein 1)
- RPLP0 (ribosomal protein lateral stalk subunit P0)
- PPFIA1 (PPFI scaffold protein A1)
- PGK1 (phosphoglycerate kinase 1)
- EIF2S2 (eukaryotic translation initiation factor 2 subunit beta)
- GOLGA4 (golgin A4)
- SETD5 (SET domain containing 5)
- ZMYND8 (zinc finger MYND-type containing 8)
- MT2A (metallothionein 2A)
- RPL12 (ribosomal protein L12)
- MYOF (myoferlin)
- SRPK2 (SRSF protein kinase 2)
- TMEM123 (transmembrane protein 123)
- UACA (uveal autoantigen with coiled-coil domains and ankyrin repeats)
- CALM2 (calmodulin 2)
- ZFAND3 (zinc finger AN1-type containing 3)
- CBFA2T2 (CBFA2/RUNX1 partner transcriptional co-repressor 2)
- GNAS (GNAS complex locus)
- RDX (radixin)
- HERC4 (HECT and RLD domain containing E3 ubiquitin protein ligase 4)
- S100A9 (S100 calcium binding protein A9)
- DSTN (destrin, actin depolymerizing factor)
- SDC4 (syndecan 4)
- PITPNC1 (phosphatidylinositol transfer protein cytoplasmic 1)
- PHF20 (PHD finger protein 20)
- RPL19 (ribosomal protein L19)
- NAP1L1 (nucleosome assembly protein 1 like 1)
- WDR45B (WD repeat domain 45B)
- APBB2 (amyloid beta precursor protein binding family B member 2)
- SEPTIN2 (septin 2)
- H3-3B (H3.3 histone B)
- RPL23 (ribosomal protein L23)
- UBB (ubiquitin B)
- FMN1 (formin 1)
- TPI1 (triosephosphate isomerase 1)
- UBE2H (ubiquitin conjugating enzyme E2 H)
- SPAG9 (sperm associated antigen 9)
- XPO1 (exportin 1)
- ERBIN (erbb2 interacting protein)
- CALM1 (calmodulin 1)
- ARHGAP5 (Rho GTPase activating protein 5)
- APP (amyloid beta precursor protein)
- IFITM3 (interferon induced transmembrane protein 3)
- TMEM158 (transmembrane protein 158)
- RPLP2 (ribosomal protein lateral stalk subunit P2)
- SRGAP1 (SLIT-ROBO Rho GTPase activating protein 1)
- LGALS1 (galectin 1)
- VCL (vinculin)
- YBX3 (Y-box binding protein 3)
- PYGL (glycogen phosphorylase L)
- PIK3C2A (phosphatidylinositol-4-phosphate 3-kinase catalytic subunit type 2 alpha)
- RSF1 (remodeling and spacing factor 1)
